Organism: Homo sapiens
Source: Enrichr library LINCS L1000 Chem Pert Consensus Sigs
Set type: genes differentially expressed after treatment with a drug or compound
Resource: https://maayanlab.cloud/sigcom-lincs/#/Download

Up-regulated or higher (248):
MSX1, SCNN1A, SFN, GPX4, MSRB2, EIF1AY, HSD17B4, MMP7, CLDND1, MYRIP, MPST, NNAT, DCLK1, FAM3C, HOXB6, IFI27, KIF20A, IFNGR1, ENPP4, P4HTM, COL4A5, IGLL1, RAB40B, BCAT2, DEPP1,
GNG10, ZNF652, CYB5B, HEATR1, NBEA, PFKFB3, TSPAN3, ASPH, LSS, ENO2, ID3, MYRF, PTPRCAP, PLAGL1, BICD1, ID1, ABCA7, GATA3, CA9, MYBPC1, PLTP, GRIA2, MME, STAB1, ACADM,
CD34, ARPP19, GRINA, CDK4, GPI, DIPK1A, MATN2, NFATC3, ADAM9, CD79B, SOD2, RFTN1, IDE, G6PD, CYP1B1, LTF, CNOT4, DHRS1, DLD, ST14, SPATA20, MTUS1, KDM5D, CPOX, LTB,
PENK, IGFBP2, KRT14, E2F2, FKBP5, TBCB, SLC39A6, STC2, AP3S1, ITGB4, IL15RA, NUP62, CBX3, FABP5, PCOLCE, KIF5C, NOTCH3, SLC2A5, FLRT2, COXFA4L2, CCL20, ZBTB16, MGAT4B, LAMB2, FASN,
BANK1, LAMP2, SSBP2, NPDC1, LRIG1, LGALS3BP, ENAH, CHI3L1, TP53I3, ELF3, WFDC2, ACLY, DPT, LAPTM4B, MECOM, FKBP9, SMAD1, AZU1, PPP1R13B, MID1IP1, VEGFA, PALM, RCBTB1, AHCYL1, KRT5,
AKR1C1, GLB1, EMX2, HP, DAG1, STAP1, REG1A, ENPP2, VPS72, RPS4Y1, TRH, FBXO2, PDP1, CHGB, HSPG2, BCL3, ID2, GSTK1, LOXL1, TNFSF10, RGS5, KLHL21, BIN1, MMP9, FGG,
RPS6KA2, CKB, GYS1, CADM1, TPM2, MFAP2, CLU, PCCB, SCG2, SERPINI1, MAOA, FAM50A, TESC, PAPSS1, RPS5, CAMK2N1, DBP, AHNAK2, CASP2, APLP2, SERPINA1, ASNS, SPINK1, ASL, RAMP1,
RAB25, ACKR3, SULT1C2, SLC37A4, AGRN, KCTD12, LYPLA1, POLR2I, ATP6V0E2, AK4, PPP3CA, RGL1, CA12, PTGES, TMEM106B, ATP1A2, TP53, EIF2AK1, DGLUCY, SLC6A8, OLFML2B, BIRC3, IDH2, NPIPB3, ALDOC,
CTSH, AGTR1, ANGPT2, VWF, GRB7, APLP1, S100A2, LAGE3, VAMP7, LRRN3, CAD, OXA1L, BSG, CD248, HLTF, PIP4K2A, ZFP36, PFN2, PPM1H, RUBCNL, TSEN2, LSM5, EFR3A, NIPSNAP2, ZFHX4,
MVP, SOX17, CPNE1, SH3YL1, STXBP2, AP1M2, PLCB1, FABP6, ALCAM, CTDSPL, OLFM1, FBN2, CST7, CTSG, IMPDH2, F3, TARBP1, LAMA3, PTP4A3, DDR2, ARID4B, PRR7, AKR1C3

Down-regulated or lower (246):
ABCA8, ADGRG6, ADIRF, ADO, AHNAK, AKT3, ALDH1A2, ALDH9A1, AMIGO2, ANGPT1, ANXA1, AP1S2, AQP3, ATF1, ATF3, ATP6V1B2, ATP6V1D, AXL, BBOX1, BCHE, BCL2A1, BID, C7, CBFB, CCR1,
CD200, CD302, CD52, CD55, CD8A, CDH19, CDH2, CEACAM5, CEACAM6, CEACAM7, CES1, CFAP20, CHIC2, CHRDL1, CHST7, CIAPIN1, CLCA4, CLEC2B, CLEC7A, CLIC3, CLPX, CLTB, COBLL1, COG2, COTL1,
CRELD2, CRNN, CSRP1, CTPS1, CTSS, CXCL12, CXCL6, CXCL8, DDIT3, DDX3X, DENND1B, DKK3, DNAJA1, EDNRB, EFHD2, EGR2, EIF5, EN1, ENC1, EPN2, ETS1, FABP7, FBP1, FCER1A, FCER1G,
FCGR2A, FCGR2B, FGF13, FGL2, FGR, FHL1, FOXF2, G0S2, GABPB1, GAS1, GATA6, GLDC, GNE, GOLT1B, GREM1, GSTA1, HBB, HERPUD1, HEY1, HNRNPH3, HOPX, HOXC6, HPSE, HSD17B6, HSP90B1,
HSPA1A, HSPA6, HSPH1, HTATIP2, ID4, IFI16, IGFBP5, IL13RA2, IL7R, INAVA, IQGAP2, IRF8, JMJD6, JUN, KCNJ16, KDM5A, KLF4, KLHL9, KRT18, KRT7, LCAT, LEF1, LPAR6, LPXN, LXN,
LY86, LY96, LYZ, MAF, MAFB, MAL, MAMLD1, MAP2K4, MAP3K5, MAP7, MAPK13, MCUB, MDFIC, MICAL2, MMP1, MS4A4A, MS4A6A, MT1M, MTCH1, MTMR11, NBPF10, NDUFA6, NEMP1, NID1, NKX2-2,
NOTCH2, NPTX2, NPY1R, NR4A1, NR4A2, OBSL1, OLIG2, P3H2, PARP8, PBX1, PDGFRA, PDIA3, PDLIM3, PHLDA1, PLA2G2A, PLAAT1, PLAC8, PLBD1, PLIN2, POLR3K, PTGER4, PTPRN2, PTX3, PUDP, QPCT,
RAB8B, RABEP2, RAD23B, RCN1, RGS10, RIT1, RNASE6, S100A10, S100A8, S100P, SAMHD1, SATB2, SCD5, SCGB2A2, SDF2L1, SERPINE2, SFPQ, SGK1, SIK1, SLC19A2, SLC1A1, SLC2A10, SLC2A3, SLC38A2, SLC47A1,
SLCO4A1, SLIT2, SMC1A, SMPDL3A, SORBS1, SPINK4, SPON1, SPRR3, ST6GALNAC5, STAP2, STAR, STC1, STON1, STS, SUSD4, SVIL, TBC1D4, TBX3, TFAP2C, TFF1, TGM2, TIAM1, TIMM17B, TLR4, TM4SF1,
TM6SF1, TMEM158, TMEM255A, TMEM33, TNC, TNFRSF11B, TOR1A, TRIB2, TRIM14, TRPS1, TSPAN8, TYROBP, UAP1, UBE2D3, USP7, VAMP8, VPS28, WDR26, WWTR1, ZFP36L1, ZNF586

Gene list: Nobiletin
